Modulating Receptor-Driven Cdk9 Slam-Seq GSE156884 3
Homo sapiens, Enrichr library RNAseq Automatic GEO Signatures Human

Study: GSE156884
Set type: genes differentially expressed between conditions of a GEO RNA-seq study

Up-regulated or higher (250):
EXOG, MAGED1, LTBR, MDFIC, PPRC1, PAK4, POLR3B, PDSS2, MOB4, SLC25A37, RAB3GAP2, ATP2A2, SLC25A36, RSF1, PSMD11, EDRF1, EIF1B, CIAO3, PDE4A, ADPGK, WSB1, SLC35B4, CPSF2, GEMIN2, MOSPD2,
KLHL8, FNBP4, STARD3NL, HSD17B7P2, NDN, RIMKLB, IMMP1L, ADIPOR1, FLVCR1, CDCA7, NUFIP1, SPRYD7, LASP1, SULT1A3, STAP2, XPOT, SELENOT, NBPF3, VAMP4, CMIP, SAV1, CNOT6, DTL, CLN3, ARHGEF39,
VTA1, SOCS7, ABHD15, RIPK2, PRSS23, BASP1, DDA1, CEACAM8, ZNF592, PLXNA2, HEMK2, COG2, HERPUD1, STK4, SWAP70, SRRM4, HMGCR, PPEF2, WDR90, PPAT, METTL17, PPP2R1B, ZBTB3, AHR, NAMPT,
CETN3, HNRNPL, TYW5, GPC4, TNFRSF10D, DEPDC1, MACC1, SRSF2, NMD3, TMEM67, SLC38A2, G3BP1, SELENOK, SIRT7, FBXL4, MEGF9, EBPL, ELL2, HOXC6, SLC7A6OS, ZFP36L1, RRAGC, COQ10B, C18orf54, AGO2,
FGF13, GTF2E2, AASDHPPT, RAF1, SNTB2, SLAIN1, PHIP, KCNK1, AFTPH, TAMM41, SLC33A1, PROSER3, WEE1, KREMEN1, ZDHHC7, NKTR, H3-3B, KLHL15, CERS2, EXT1, THRB, TOMM70, TCAF2, DOT1L, NTAN1,
RYBP, BSDC1, KLHL42, RBM5, RAB14, C1D, STEAP2, EPS8, TARDBP, SINHCAF, SYT4, SH3RF1, MTMR4, POU5F1, GP2, INMT, PSAT1, IGFBP3, SPOP, CC2D1B, SLAIN2, SBNO1, CCNT2, NEDD1, TVP23A,
ZFAND3, MTFMT, PLA2G2C, PCDHB13, NCOA3, PCID2, HYCC2, IFRD1, NOL11, TMEM64, PIK3CB, PIK3CA, PHLDA2, CARNMT1, CH507-9B2.9, RP11-515E23.1, CLASP2, RP11-38O23.4, CEP152, KCTD18, C2CD2L, SLC20A1, STRIP1, CCNL2, SLC25A24,
SPOPL, USF3, PTEN, THAP6, CORO1C, LRAT, CCNL1, PDE12, MLH1, TRIM11, GPR37, ACAD10, MARVELD2, ECD, BCAR1, DGKE, PSME4, SLC7A14, CXADR, FRYL, GOSR1, WDFY2, TLNRD1, NPIPA1, COMMD7,
KLHL9, B3GLCT, FAXC, B3GALNT1, NUMA1, DGKH, TRMT6, ITGA2, ARL6, PRKAG1, PTP4A1, APLN, TRA2B, CYRIB, POLE, DUSP28, SEC23A, VPS45, ANGPTL3, PTER, DCAF10, GOLGA6L5P, SNCA, MAVS, SELENOI,
TDG, NEDD4L, EPHX4, ZNF493, RSPRY1, RBM23, RNASEL, MARCHF9, YWHAG, DDX21, SPDYE10, YIPF5, CKAP4, SNX9, LAMA4, SLC35F5, FBXO45, SLC9A6, GTF2IRD2B, SLC7A2, CLN6, LUC7L, ZBTB25, PTPN3, TAPT1

Down-regulated or lower (250):
ABCG1, AC083873.4, AC156455.2, ADAMTS7P4, ADCY7, ADRB1, AKAP17A, AL592183.1, ALG12, ANGPTL4, ANKRD18B, ANKRD30A, ANKRD36, ANKRD36B, ANKRD36C, AP000568.2, AREG, ARGLU1, ARHGEF28, ASGR1, ATF3, ATG14, ATP8A2, BAG1, BBOF1,
BORCS8, BRD1, BTBD19, C1orf35, C1orf52, CABP4, CCDC136, CCDC137, CCDC174, CCDC200, CCNI2, CD3G, CDK13, CDKN1B, CENPT, CEP126, CEP83, CHAMP1, CHD1L, CIROZ, CLEC2B, CMYA5, COL1A1, COL27A1, COQ8A,
CTD-2245F17.3, CWC22, DAPP1, DDX17, DDX5, DDX55, DIDO1, DNAJB1, DNAJC1, DNAJC25, DNAJC9, DNM1, DRAXIN, DYNC2LI1, EDA2R, EIF5, ELN, ENO3, ETS1, EYA3, FAM135B, FAM161A, FAM27E3, FAR2P2, FBXO9,
FEZ2, FICD, FOXJ2, FRG1CP, FRG1FP, GADD45A, GALNT6, GATA3, GLMP, GOLGA1, GPR161, GPRC5A, H2BC26, HLA-F, HLA-V, HMGN1P38, HMGXB4, HOXC9, HRG, HSP90AA2P, ING2, INO80D, INPP5E, IRF9, JRK,
JUN, KLF6, KNOP1, KRT26, LENG9, LETMD1, LL22NC03-80A10.6, LLPH, LPIN1, LRRC25, LRRC56, LST1, LUC7L3, LYAR, MEX3A, MMS22L, MRM2, MROH7, MSH2, MSS51, MTERF2, MTRFR, MZF1, NAMPTP1, NBPF14,
NBPF20, NDUFAF2, NEK1, NKAPD1, NOVA1, NPIPB5, NRBP2, NRXN3, NSG1, NT5DC3, OARD1, ONECUT3, P4HA2, PABPN1, PAX1, PBDC1, PCLO, PCSK5, PCYT1B, PDCD7, PDCL, PDE1B, PEAK1, PECAM1, PGM5P2,
PHF14, PHRF1, PIPSL, PLD1, PLEKHM1, PLPP3, PNISR, PNPLA1, PNRC2P1, POLD3, POLE3, POTEE, POTEJ, POU2F2, PPP1R15A, PRDM2, PRPF3, RABL2B, RBM19, RBM34, RBM43, RBM47, RBM6, RBMX2, RECQL,
REST, RGS2, RIBC2, RP11-12A20.7, RP11-216M21.1, RP11-361M4.1, RP11-36C20.1, RP11-437B10.1, RP11-444E17.6, RP11-510I21.1, RP11-571F15.3, RP11-603B24.1, RP11-701H24.9, RP11-755J8.1, RP9, RPL6P2, RSRP1, S1PR3, SACK1A, SARM1, SEPTIN14, SLC39A7, SLC67A1, SLC6A14, SLITRK1,
SLX4, SON, SPECC1L, SPICE1, SPMIP5, SREK1IP1, SRP19, SULT1C4, SYNE3, SYT11, SYT7, TAF3, TAF7, TCHH, TCTN2, TENT5A, THRA, TMEM127, TMEM175, TOB2, TOM1L1, TOPORS, TSC22D2, TTC14, TULP4,
TXLNA, UBC, UNKL, UPB1, UPF2, UPF3B, USP42, WNT2B, ZBTB43, ZBTB7A, ZC3H8, ZFC3H1, ZMAT1, ZNF134, ZNF236, ZNF281, ZNF286A, ZNF322, ZNF563, ZNF616, ZNF625, ZNF66, ZNF701, ZNF710, ZNF75A
